Gene list: CPC019 PC3 24H-BRD-K48803730-10.0
Species: Homo sapiens
Database: Enrichr library LINCS L1000 Chem Pert
Set type: genes differentially expressed after treatment with a drug or compound
Resource: https://clue.io/

Up-regulated or higher (22):
ANXA2P2 ARHGAP19 ARHGAP22 ATF1 ATN1 BET1 CCDC144A DNAJB2 EDA FAM131B FGA HIC2 HNRNPH3 LRP3 MTMR7 NCR3 NOS3 PPP2R5D SLC27A3 SNCA VPS26C ZC3H7B

Down-regulated or lower (10):
- ADRB2 (adrenoceptor beta 2)
- ANKRD36BP2 (ankyrin repeat domain 36B pseudogene 2)
- CNOT4 (CCR4-NOT transcription complex subunit 4)
- EED (embryonic ectoderm development)
- ELF5 (E74 like ETS transcription factor 5)
- GNPDA1 (glucosamine-6-phosphate deaminase 1)
- HGFAC (HGF activator)
- TIMM17B (translocase of inner mitochondrial membrane 17B)
- TPD52L2 (TPD52 like 2)
- UBE3B (ubiquitin protein ligase E3B)
